SP140L
Homo sapiens, Harmonizome dataset CM4AI KOLF21J CRISPRi Gene Perturbation Atlas

SP140 nuclear body protein-like.  (NCBI Entrez Gene Database, 93349)

Set type: gene perturbation
Association: gene-gene perturbation associations by differential expression of gene A following perturbation of gene B
Measurement: gene expression by RNA-seq

Increased expression (269):
PDILT, TXNDC8, AKR1C2, TBX18, RNPS1, PEAR1, CLEC19A, OR10A4, GJB4, LRRC56, KCNJ9, IL22RA2, SPATA31A5, ACTG2, MS4A6E, NCBP2L, SRPX2, SIX3, COL20A1, CD274, PDE6A, NAPSA, OR52H1, XAF1, PAX3,
SLC30A4, OPRL1, CRYGS, BHMT2, SLC39A12, LGALS4, LGALS9, OVCH1, HMX1, NWD2, CYP4A22, SLC10A5, TCP11, PHYHIPL, CPB2, NEU4, TAL2, CA6, PTGFR, UBE2U, MYPN, AVPR2, TNFRSF9, B3GALT2, MROH2B,
TIE1, FPR1, CIMIP2C, ASB11, TMIGD1, FOXN4, SLC2A2, ABCC11, TMPRSS7, TNFSF8, MYEOV, GPR37L1, UGT2B4, DUSP9, BNC1, ARX, ZC3H11C, ERLN, C1orf232, C8orf90, MDFIC2, IHO1, VXN, HTD2, PHF24,
TMOD4, ATP4B, CCDC42, CNTN6, TRIM63, IRF7, MAGEB3, OASL, CDX2, EPM2AIP1, CAPN14, IL12RB1, ATP13A5, RGS9BP, NXPE1, DSG1, C3orf80, LRRN4CL, VCX3A, PGA5, PGLYRP1, S100B, PRR4, GZMM, IL5,
ULBP2, ANXA10, PVRIG, MBOAT4, NANOGNB, CHRM1, SLC7A9, GOLGA6B, TRPM8, ALDH3B1, GABRR2, CD86, FIBIN, C2CD4A, COX7B2, PRR15L, VWA7, TSKS, ISL2, MT1A, ANKRD63, KRT2, FDCSP, PMP2, CCL24,
NTSR2, ZNF132, DBX2, NUTM2A, CEBPE, CLDN34, CTAGE15, ADGRF5, ACTR3C, PPEF2, ARMCX4, SPTLC3, GRAP2, APOA5, TYR, SERPINB3, GPRC6A, CD3E, SCIN, CD180, RFX4, WNT2, SFTA2, MB, CNTN2,
SERPINA11, EMCN, CYP2D6, CCNI2, SLX1B, HEPN1, CYP26B1, PADI6, LRRK2, EGR3, LRRC24, PRPH, GCGR, OR56A4, DAW1, MAGEC3, NT5C1A, HK3, INO80, TOMM20, SGCZ, TTLL9, SPDYE2B, RHEB, XRRA1,
LRRC2, ZNF430, TMEM178A, RNF14, STRBP, EGLN1, RIBC2, FBXO36, C16orf96, COPS3, LY6G6D, C1QL3, NRROS, LOX, NPRL2, SCAPER, RPL10, MLYCD, SLC38A7, RAPGEF1, GSE1, CRTAC1, TTC28, MOAP1, RAF1,
GJD3, G0S2, RCE1, EIF1AD, VWDE, OTOA, NHLH2, IPO8, IVNS1ABP, BCLAF1, MAGI2, TTF2, SH2D5, DCTD, POLR2L, ZNF528, SNX2, BACC1, WIZ, ENSA, ICE2, MMP14, WDR45B, PARP4, ZCCHC14,
SGCE, SLC9A5, TMEM229B, GAREM2, SAP18, ATF6, HTR3A, COX20, ZNF624, USP9X, MRPL16, CWF19L2, CRYBB1, PRDM2, ZNF324B, DPP10, CD34, INHBC, DCDC1, EQTN, ANKRD42-DT, GCC2, MCCC2, GKAP1, PANK4,
PABPC1L, GDPD1, FIZ1, CDK15, C1QTNF4, ARHGAP5, PIK3R2, HORMAD2, COX17, PUS7, ZFHX2, TNFSF11, BRCA1, ATRN, ZNF302, MBNL1, SF3B1, LAMA3, FAM241A

Decreased expression (131):
- PDE4B (phosphodiesterase 4B)
- CYP46A1 (cytochrome P450 family 46 subfamily A member 1)
- PCDHGA6 (protocadherin gamma subfamily A, 6)
- TRPM6 (transient receptor potential cation channel subfamily M member 6)
- TIPARP (TCDD inducible poly(ADP-ribose) polymerase)
- EPB41L4A (erythrocyte membrane protein band 4.1 like 4A)
- TEAD4 (TEA domain transcription factor 4)
- UBASH3B (ubiquitin associated and SH3 domain containing B)
- CASP7 (caspase 7)
- SP140L (SP140 like nuclear body protein)
- NTF3 (neurotrophin 3)
- SH2D7 (SH2 domain containing 7)
- DDX4 (DEAD-box helicase 4)
- POU3F2 (POU class 3 homeobox 2)
- HHEX (hematopoietically expressed homeobox)
- GALR3 (galanin receptor 3)
- PAG1 (phosphoprotein membrane anchor with glycosphingolipid microdomains 1)
- CXCL1 (C-X-C motif chemokine ligand 1)
- PCDHGB2 (protocadherin gamma subfamily B, 2)
- TTLL10 (tubulin tyrosine ligase like 10)
- TRIM73 (tripartite motif containing 73)
- NTRK2 (neurotrophic receptor tyrosine kinase 2)
- KCNJ8 (potassium inwardly rectifying channel subfamily J member 8)
- BFSP2 (beaded filament structural protein 2)
- CLCF1 (cardiotrophin like cytokine factor 1)
- NCCRP1 (NCCRP1, F-box associated domain containing)
- CRB1 (crumbs cell polarity complex component 1)
- SOST (sclerostin)
- CLEC11A (C-type lectin domain containing 11A)
- RASL10A (RAS like family 10 member A)
- KCNE2 (potassium voltage-gated channel subfamily E regulatory subunit 2)
- LPO (lactoperoxidase)
- SPMIP10 (sperm microtubule inner protein 10)
- TSPAN16 (tetraspanin 16)
- TSPAN19 (tetraspanin 19)
- PLPP4 (phospholipid phosphatase 4)
- AGXT2 (alanine--glyoxylate aminotransferase 2)
- ACSBG2 (acyl-CoA synthetase bubblegum family member 2)
- TENT5C (terminal nucleotidyltransferase 5C)
- REELD1 (reeler domain containing 1)
- KLK8 (kallikrein related peptidase 8)
- RHCG (Rh family C glycoprotein)
- C1QTNF1 (C1q and TNF related 1)
- SHROOM4 (shroom family member 4)
- LTF (lactotransferrin)
- CITED1 (Cbp/p300 interacting transactivator with ED-rich tail 1)
- PLA2G2A (phospholipase A2 group IIA)
- LAIR1 (leukocyte associated immunoglobulin like receptor 1)
- BTNL8 (butyrophilin like 8)
- ANKRD65 (ankyrin repeat domain 65)
- ENTPD5 (ectonucleoside triphosphate diphosphohydrolase 5)
- ADAMTS19 (ADAM metallopeptidase with thrombospondin type 1 motif 19)
- PROKR1 (prokineticin receptor 1)
- PACRG (parkin coregulated)
- ZBTB7B (zinc finger and BTB domain containing 7B)
- GMPPA (GDP-mannose pyrophosphorylase A)
- GATC (glutamyl-tRNA amidotransferase subunit C)
- FAAH (fatty acid amide hydrolase)
- TMEM79 (transmembrane protein 79)
- IGSF10 (immunoglobulin superfamily member 10)
- PIAS1 (protein inhibitor of activated STAT 1)
- CLCN5 (Cl-/H+ antiporter 5)
- UAP1L1 (UDP-N-acetylglucosamine pyrophosphorylase 1 like 1)
- DPPA3 (developmental pluripotency associated 3)
- PCDHGA8 (protocadherin gamma subfamily A, 8)
- CACNA1I (calcium voltage-gated channel subunit alpha1 I)
- ZSWIM1 (zinc finger SWIM-type containing 1)
- TOLLIP (toll interacting protein)
- CDH4 (cadherin 4)
- MAN1A1 (mannosidase alpha class 1A member 1)
- COX7A2 (cytochrome c oxidase subunit 7A2)
- MLF1 (myeloid leukemia factor 1)
- KIF18A (kinesin family member 18A)
- LIPT2-AS1 (LIPT2 antisense RNA 1)
- DIO2 (iodothyronine deiodinase 2)
- RPL39L (ribosomal protein L39 like)
- CCDC18 (coiled-coil domain containing 18)
- API5 (apoptosis inhibitor 5)
- ZNF764 (zinc finger protein 764)
- ANKRD29 (ankyrin repeat domain 29)
- SAXO5 (stabilizer of axonemal microtubules 5)
- SLC16A3 (solute carrier family 16 member 3)
- SERP2 (stress associated endoplasmic reticulum protein family member 2)
- TSPEAR (thrombospondin type laminin G domain and EAR repeats)
- SLC30A6 (solute carrier family 30 member 6)
- GLUD1 (glutamate dehydrogenase 1)
- POLR3H (RNA polymerase III subunit H)
- TGOLN2 (trans-golgi network protein 2)
- SACK1F (scaffolding CK1 anchoring protein F)
- KATNBL1 (katanin regulatory subunit B1 like 1)
- ELL3 (elongation factor for RNA polymerase II 3)
- GPR34 (G protein-coupled receptor 34)
- FAM24B (family with sequence similarity 24 member B)
- TOM1L2 (target of myb1 like 2 membrane trafficking protein)
- KIF21A (kinesin family member 21A)
- RPL23A (ribosomal protein L23a)
- OSCAR (osteoclast associated Ig-like receptor)
- SAP25 (Sin3A associated protein 25)
- CYB5D2 (cytochrome b5 domain containing 2)
- ZNF841 (zinc finger protein 841)
- TRIM58 (tripartite motif containing 58)
- CBY3 (chibby family member 3)
- SLC19A2 (solute carrier family 19 member 2)
- PANO1 (proapoptotic nucleolar protein 1)
- SLCO1B1 (solute carrier organic anion transporter family member 1B1)
- HSF2 (heat shock transcription factor 2)
- ZNF613 (zinc finger protein 613)
- RPS19 (ribosomal protein S19)
- DCUN1D4 (defective in cullin neddylation 1 domain containing 4)
- TUFT1 (tuftelin 1)
- PRH1 (proline rich protein HaeIII subfamily 1)
- ATXN7L1 (ataxin 7 like 1)
- APIP (APAF1 interacting protein)
- OCIAD2 (OCIA domain containing 2)
- MAP3K1 (mitogen-activated protein kinase kinase kinase 1)
- ACVR2B (activin A receptor type 2B)
- PREX1 (phosphatidylinositol-3,4,5-trisphosphate dependent Rac exchange factor 1)
- STK25 (serine/threonine kinase 25)
- ZNF24 (zinc finger protein 24)
- PIK3CA (phosphatidylinositol-4,5-bisphosphate 3-kinase catalytic subunit alpha)
- RIPK4 (receptor interacting serine/threonine kinase 4)
- SLC22A2 (solute carrier family 22 member 2)
- MAP2K3 (mitogen-activated protein kinase kinase 3)
- CDH8 (cadherin 8)
- AP4M1 (adaptor related protein complex 4 subunit mu 1)
- ZNF384 (zinc finger protein 384)
- RNF20 (ring finger protein 20)
- ITPR1 (inositol 1,4,5-trisphosphate receptor type 1)
- REL (REL proto-oncogene, NF-kB subunit)
- ZNF799 (zinc finger protein 799)
- ZNF263 (zinc finger protein 263)
